TMEM170B
Homo sapiens, CM4AI KOLF21J CRISPRi Gene Perturbation Atlas, Harmonizome

Up-regulated genes (263):
OTOGL, RTP1, BMP7, SPATA16, COL9A2, CHST13, XKRX, SNAI3, ZNF324, TRIM55, ERO1A, ZNF230, FAIM, ASB9, TMEM229A, RELT, C10orf67, TOP2A, TTC21A, IZUMO4, IHO1, SULT1A2, OR2A7, CALY, PODNL1,
OSGIN1, CCDC28A, GFY, BRME1, PKLR, ZNF536, NAT1, PLAAT5, PRSS35, TEKT3, NOC4L, SEMG1, RASGRF1, LOC124902436, NELL1, HYKK, MPST, RASL11A, PACRG, AHNAK2, CSPG4, TPH2, CYP2J2, KCNV1, PARP10,
MAN1A1, SERPINA11, BCL2L15, KCNMB1, DAPL1, FHIP2B, SLC44A4, ZFAND1, KCTD4, CA12, MATCAP2, SPATA9, CNTNAP3C, SLC5A8, FAM240C, PIEZO2, NRAP, PNPLA7, SLC22A10, TTC7A, SCD5, ERI1, TTC16, LRRC61, CA4,
MATN2, NUDT19, HMX1, CLEC4C, SYCP3, MSANTD1, CHRNB4, ITPRID1, COL4A6, SMIM18, ABLIM3, SMIM43, IL4I1, PATL2, TNFRSF8, AGAP2, STAT5A, HPSE, TRIM50, SCN10A, SLC5A12, NEURL1, PPEF2, TAOK3, CDH22,
CLPSL2, ZFP36, CD7, TTC36, SLC23A1, ZFP37, TNFRSF1B, CFAP299, TSLIG3C, HSD17B3, SV2C, HDAC10, COL15A1, AKR1E2, CCT5, SEC14L5, RALGPS2, CPED1, TRMT61A, F10, RBMX2, TRABD2B, PEX11A, KHNYN, RIPOR1,
TMED5, RPS27L, C11orf16, PLAC8L1, FABP6, LHX9, ARIH1, SLC47A2, OR52N4, DSG2, CSF1, EPB41L4B, FLT3, AKAP14, CSRP1, DRD2, ITK, ASCL4, PGC, CNTD1, IMPG1, ACP5, GHRL, SMIM10L2B, CPN1,
DCN, VCX3B, PDZK1, FRMD1, NALCN, ACRBP, RHBDF1, LCP2, SLC2A2, LAMP5, EID3, TAF6, RUFY4, SOX6, PAN2, CLC, GNAT3, EIF2A, OVCH2, PLEKHA2, TSHZ1, ALDOA, FPR3, SLC7A13, GPRC6A,
IL17RE, MYL10, SYT6, SPINK2, NOL7, CPM, HNMT, MYO10, SERPINE3, PCDHGA9, BRDT, KRTAP5-11, TMED6, H2AZ1, SYMPK, LENG9, SLA2, FAM24B, NYX, MGAM, MINAR2, NLRC5, NRN1L, ISM2, CAMK2B,
NPIPB2, ZNF410, FNDC5, IQCC, PADI2, LY6G5B, AKAP13, SLC25A4, ZYG11B, SACK1D, CFAP100, MYOM1, SPATA2L, HCST, PPARGC1A, TDRD7, CHD9NB, H3C13, CPA6, CERS4, GDPGP1, SPMIP7, PHETA1, ENPP4, TNFRSF13C,
GABARAPL1, FCHSD1, CFAP20DC, PATE4, SDR42E1, HAPLN1, TSPOAP1, TRIM22, ADORA2B, ZDHHC11B, LEKR1, SIGLEC15, GPR180, TOMM40L, FGF4, PHETA2, MTARC2, NAALAD2, EIF4E, ERVV-2, PTPN22, ABCB5, RIMBP2, DYRK2, ZEB2,
ATP1A4, GLIS1, TSGA10IP, TSLP, FAS, PTGFR, LCLAT1, CDH26, ZAR1L, MOCS3, GABRR2, ALKAL1, SLC2A4
